Organism: Homo sapiens
Source: Harmonizome dataset Tahoe Therapeutics Tahoe 100M Perturbation Atlas
Set type: drug perturbation
Association: gene-drug perturbation associations by differential expression of gene following drug perturbation
Measurement: gene expression by RNA-seq

Increased expression (100):
AKAP12, SAMD4A, ITGA2, SVIL, ASPH, PLCB1, HIVEP2, IGFBP1, ATXN1, GBE1, DCBLD2, DSPP, EHBP1, GPC6, ERRFI1, FAM107B, PDLIM5, EXT1, SPTBN1, AGAP1, DST, TRIO, FRMD5, LPP, PLOD2,
KYNU, EEF1A1, GRB10, MAGI2, MACF1, CRIM1, SPATS2L, VCL, ZBTB20, IMMP2L, FAT1, RAD51B, STAT1, FOXP1, PITPNC1, ANKRD1, LRMDA, PLXDC2, NDRG1, TBC1D22A, RAI14, KIAA1217, ERN1, ASAP1, MYH9,
SYNE1, FN1, MBNL2, RASA2, PAWR, DTNA, AHNAK, ANO6, MYO1E, MALRD1, LRRTM4, SLC41A2, CHST15, SIPA1L1, LMO7, GCLC, CRY1, FLNB, ABTB2, MAML2, ITGA6, GMDS, PTPRN2, ITGAV, DOCK4,
NPAS2, SMAD3, ARFGEF3, RUNX1, IGF2BP2, SNTB1, HPCAL1, SMYD3, CD55, MBNL1, EIF4G3, KDM4C, KALRN, GOLGB1, DUSP16, SLC7A11, ASAP2, DNAH17, TXNRD1, NPM1, PALLD, FAM13A, KRT23, CLIC4, LARGE1

Decreased expression (100):
- IGF2 (insulin like growth factor 2)
- SERPINE1 (serpin family E member 1)
- C3 (complement C3)
- SERPINA1 (serpin family A member 1)
- SERPINA3 (serpin family A member 3)
- APOA2 (apolipoprotein A2)
- APOB (apolipoprotein B)
- RPS6 (ribosomal protein S6)
- EML4 (EMAP like 4)
- FTL (ferritin light chain)
- RPL11 (ribosomal protein L11)
- GPC3 (glypican 3)
- RPS12 (ribosomal protein S12)
- RPL37A (ribosomal protein L37a)
- TPT1 (tumor protein, translationally-controlled 1)
- AHSG (alpha 2-HS glycoprotein)
- FBF1 (Fas binding factor 1)
- SCD (stearoyl-CoA desaturase)
- HSP90AA1 (heat shock protein 90 alpha family class A member 1)
- TF (transferrin)
- LYZ (lysozyme)
- RPS8 (ribosomal protein S8)
- RPL35A (ribosomal protein L35a)
- CAMK2N1 (calcium/calmodulin dependent protein kinase II inhibitor 1)
- RPS3 (ribosomal protein S3)
- APOE (apolipoprotein E)
- PABPC1 (poly(A) binding protein cytoplasmic 1)
- CPE (carboxypeptidase E)
- VPS54 (VPS54 subunit of GARP complex)
- RPS24 (ribosomal protein S24)
- RPL31 (ribosomal protein L31)
- A2M (alpha-2-macroglobulin)
- TRIM26 (tripartite motif containing 26)
- RPLP1 (ribosomal protein lateral stalk subunit P1)
- ITIH2 (inter-alpha-trypsin inhibitor heavy chain 2)
- TMEM123 (transmembrane protein 123)
- PCBP2 (poly(rC) binding protein 2)
- TFPI (tissue factor pathway inhibitor)
- EGR1 (early growth response 1)
- PTCHD4 (patched domain containing 4)
- GAPDH (glyceraldehyde-3-phosphate dehydrogenase)
- GDF15 (growth differentiation factor 15)
- RPS19 (ribosomal protein S19)
- RPS29 (ribosomal protein S29)
- PTPRM (protein tyrosine phosphatase receptor type M)
- APOA1 (apolipoprotein A1)
- PERP (p53 apoptosis effector related to PMP22)
- RPS27A (ribosomal protein S27a)
- HMGA1 (high mobility group AT-hook 1)
- RBM25 (RNA binding motif protein 25)
- APOH (apolipoprotein H)
- ATP1A4 (ATPase Na+/K+ transporting subunit alpha 4)
- RPL9 (ribosomal protein L9)
- ID2 (inhibitor of DNA binding 2)
- ACSL4 (acyl-CoA synthetase long chain family member 4)
- TM4SF1 (transmembrane 4 L six family member 1)
- PTMA (prothymosin alpha)
- PLA2G2A (phospholipase A2 group IIA)
- RPS13 (ribosomal protein S13)
- RPS25 (ribosomal protein S25)
- RPLP0 (ribosomal protein lateral stalk subunit P0)
- HSP90B1 (heat shock protein 90 beta family member 1)
- AMBP (alpha-1-microglobulin/bikunin precursor)
- MDM2 (MDM2 proto-oncogene)
- RPS23 (ribosomal protein S23)
- PTPN12 (protein tyrosine phosphatase non-receptor type 12)
- RPL26 (ribosomal protein L26)
- MAP4K4 (mitogen-activated protein kinase kinase kinase kinase 4)
- GNAS (GNAS complex locus)
- UBE2D2 (ubiquitin conjugating enzyme E2 D2)
- CYB5R3 (cytochrome b5 reductase 3)
- PEG10 (paternally expressed 10)
- SLC6A14 (solute carrier family 6 member 14)
- PTBP3 (polypyrimidine tract binding protein 3)
- PTTG1IP (PTTG1 interacting protein)
- KIF5B (kinesin family member 5B)
- RBM39 (RNA binding motif protein 39)
- ITPR2 (inositol 1,4,5-trisphosphate receptor type 2)
- CST3 (cystatin C)
- NUCKS1 (nuclear casein kinase and cyclin dependent kinase substrate 1)
- SELENOP (selenoprotein P)
- POLR2A (RNA polymerase II subunit A)
- RPS21 (ribosomal protein S21)
- SLC38A2 (solute carrier family 38 member 2)
- ARL6IP1 (ARL6 interacting reticulophagy regulator 1)
- RPL28 (ribosomal protein L28)
- NAP1L1 (nucleosome assembly protein 1 like 1)
- NKD1 (NKD inhibitor of Wnt signaling pathway 1)
- RPLP2 (ribosomal protein lateral stalk subunit P2)
- RPL12 (ribosomal protein L12)
- CFB (complement factor B)
- ATP1B1 (ATPase Na+/K+ transporting subunit beta 1)
- RPL23 (ribosomal protein L23)
- RBPJ (recombination signal binding protein for immunoglobulin kappa J region)
- EPAS1 (endothelial PAS domain protein 1)
- SESTD1 (SEC14 and spectrin domain containing 1)
- ARID3A (AT-rich interaction domain 3A)
- VDAC1 (voltage dependent anion channel 1)
- RPL37 (ribosomal protein L37)
- CP (ceruloplasmin)

Set: Irinotecan_HepG2/C3A
Irinotecan perturbation in HepG2/C3A cell line (Tahoe Therapeutics)
